Organism: Homo sapiens
Source: Harmonizome dataset LINCS L1000 CMAP Chemical Perturbation Consensus Signatures
Set type: small molecule perturbation
Association: gene-small molecule associations by differential expression of gene following small molecule perturbation
Measurement: gene expression by L1000 assay

Increased expression (65):
TLR4 PDE1C SLC75A1 TLR8 GRIN2B GTPBP10 GASK1B LINC00574 ARSB TAS2R14 ARHGAP6 CD302 KRTAP1-3 MRNIP TBC1D9B KRTAP4-7 SYCP2 HCN4 TARBP1 NKIRAS2 IFFO1 WRNIP1 HHEX ELANE ZNF528
TM6SF1 ATXN8OS SLC66A2 SLC16A4 ZNF710 ITIH4 TIMP1 NMBR PLA2G15 AAK1 KIAA1549L SLC25A30 TEX41 KIR2DS4 MAP3K7CL ITIH3 SPEN ARHGAP24 HGF NFASC SPG7 CSF3R CR1 PTPN18 TINAGL1
CNR2 SUSD5 ZNF767P TAS2R8 CXCR5 MICAL3 SPATA31F2P TAS2R3 DCSTAMP KCNMB1 MYO5A OR2W1 CD33 OR7E24 LSS

Decreased expression (50):
KIF14 CHN1 SYT5 CDKN2C AURKB FGF21 RPA3 RIGI RHOA PRMT5 SOD2 GFI1B CCK EDA H2AC6 SIRT3 MIR600HG IL15RA TWIST1 METTL13 ANGPTL2 PBK FMNL1 PIP5K1B GYG2
CRACDL PHB1 GRTP1 TGFB3 HDHD3 VAMP4 ASPM CYP26B1 PNPO OLFML3 CTAGE9 TTK SLC50A1 FAM30A WDHD1 MED20 P4HA2 YY1 PRPH2 EDNRA DLGAP5 TAB2 ARL8B GH1 CORO1C

Set: BRD-K28583191
